Organism: Rattus norvegicus
Source: Enrichr library DrugMatrix
Set type: genes differentially expressed in rat or human cells and tissues after a compound
Resource: https://ntp.niehs.nih.gov/drugmatrix/

Up-regulated or higher (351):
Emc3 Rnf5 Osgin1 RGD1561181 Vdac2 Slc3a2 Phlda3 Slc25a3 Ccl2 Hnrnpm Dusp2 Mrpl17 Nme2 Psme2 Serpinb9 Serp1 Psmb10 Psma2 LOC120101643 Cuta Furin Serping1 Snw1 Dstn Cpt1a
Sulf2 Plk2 Rpl10 Acad8 Hp Ndufb10 Cib2 Tnfrsf9 Adh4 Ctsf Ccng1 Dnajc3 Tacr1 Epcam UGT1A6 Slc25a10 Pgam1 Tyrobp Ctsd Ypel3 Ccl6 Creld2 Icam1 Mrps23 Ninj2
Cr1l Lrig3 Btg2 Myh9 Cdc42 Lyz2 Sub1 Reep6 Abcc2 Tm4sf4 Copa Vdac3 Hspa8 Hprt1 Mtpn Apoa2 Lurap1l Coa5 Psma6 Magt1 Apoa1 Arf4 Stradb Ccdc17 Skap2
Ube2b Canx Tardbp Plaat3 Gabarap Cycs Mpst Atp6v1a Tgm2 Laptm4b Cxcl1 Orm1 Higd2a Foxa2 Rbm8a Mrps5 Atp5mc2 Tmed10 Nedd4 Sqor Selenop Atp6ap2 Jade1 Adh1c Clec4f
Ncln Ldhal1 Sult2a1 Nipsnap3a Zfp36 Prdx1 Tmbim6 Mgat3 Brd2 Gys2 Ubqln1 Hpn Cisd3 Polr2i Serpina7 Atp6v0b Cth Serpina10 Masp2 Cd74 Chmp5 Gne Ei24 Khdc4 Bcap31
Tagln2 Rps8 Sod2 Akr1c14 Pdia4 Hcfc1r1 Dnpep Sec11c Chst10 Serpina3n Lcn2 Havcr1 Psmd4 Ppp2cb Pyroxd2 Esd C1s Bax Acadl Rab5if Atp5mc3 Pgap6 Isg20l1 Cd63 C4bpb
Cd53 P4hb Popdc2 Bsg RT1-Da Grpel1 Golga7 S100a4 Asgr1 Fkbp1a Srxn1 Srd5a1 Txn1 Rad23b Plbd2 Lyplal1 Mgmt Kcna2 Rraga Vmp1 Ccl22 Snx3 Psmd2 Wdr83os Selenow
Cib1 Tpt1 Psmb7 Tubb4b C13h1orf115 Cdh1 Anapc5 C1qb Ugdh Cstb Pmpca Nhej1 Taldo1 Hsd17b2 Enc1 Akr1a1 Pabir1 Sdcbp Atp6v1f Tcp1 C1qc Junb Selenof Sec11a RT1-DMb
Glod5 Ldha Pacc1 Gc Rmi1 Stard7 Pxmp4 C4bpa Spcs3 Plac8 C9 Cp Hspa5 Rpl6 Slc35e3 Ivns1abp Gmppa Hmox1 Ninj1 Apcs Atp5pb Fndc3a Usp5 Mdh2 Pth2r
Nlgn2 Slc38a3 Adora3 HIST1H4B Lgals3 Klf6 Rnf181 Pnrc1 Hspb8 Psmb9 Clu Slpi Pnp Dusp3 Ywhah Gars1 Vtn Lamp1 Tmem50a Hmgn1 Cfl1 Itih4 Slc2a2 Park7 Hck
Fos Atf3 Gadd45a Apoa5 Psme1 Ndufs7 Kidins220 Ube2j2 Nfe2l2 Comt Pttg1ip Pecr Btbd10 Pfdn2 Mtarc2 Eif3g Pck1 Itih3 Plin3 Eci3 Tnf Ephx1 Jun Sypl1 Acta2
Rps11 Tmem205 Hmga2 Plpp2 Rnaset2 Cotl1 Fam162a Mrps18b Tmem176a Rps3a Guk1 Banf1 Prps1 Atp5f1c Rack1 Cdkn1a Kmo Pigr Tmed2 Alad Sephs2 Slc38a4 Capg Gpnmb Perp
Ndufa3 Tpsab1 Tfam Copb2 Rnasek Npm1 Cavin3 Pgrmc1 Rnf10 Akr7a3 Timm23 Sdf2l1 Rps19 Clcn1 Rnf19a Nqo1 Copz1 Abhd2 Serpini2 Cops9 Erp29 Pcbp1 Cavin2 Rdh16 Abcb11
Fgb Lgals3bp Mfge8 Vps51 Klf9 Tspan12 Fth1 Stat3 C18h18orf32 Zfp36l1 Cyp2c22 Fdps Ssr2 Ppp1r1b Vps36 Cltc Pon2 Rhoa Gsta2 Net1 Rpsa Slc25a20 LOC120102456 Gstm1 Cox5a
Adi1

Down-regulated or lower (249):
Haao, Gucy1b2, Retsat, Rps17, Acaa1b, Aadac, Adtrp, Tm9sf2, Nupr1, Ehhadh, Vkorc1, Acaa2, Cldn3, Acat1, Ndufa10l1, Isca2, Fabp1, Apoe, Nit2, Serpind1, Lage3, Tat, Slc19a2, Pfkfb1, Trap1,
RGD1565157, Rpl23, Aldh6a1, Slc22a1, Selenbp1, Ppif, Kdelr2, G6pc1, Ugt2b15, Aox1, Tfrc, Rps6, Prph, Rrp7a, Mfn2, Smpd1, Nipsnap1, Rcbtb2, Uqcrc2, Sult1a1, Crem, Mst1, Mrpl28, Upb1, Bola1,
Serpina3c, Cyp2f4, Csad, Sert1, Rbis, Bckdhb, Cyp7a1, Abtb2, Sult1e1, Rnls, Echdc1, Cyp51, Cyp2e1, Tsku, Apoc1, Acyp1, Stard10, Alb, Cyp3a18, Etfb, Luc7l2, Acy1, Scp2, Pkdcc, Baat,
Uqcc2, Psmc1, Fbp1, Cox7b, Tst, Amacr, Atp5f1a, Slco2b1, Insig2, Gamt, Dcxr, Fmo1, Dab2ip, Bkgd, Hrg, Pxmp2, Uqcrh, Hspb3, Me1, Acads, Wbp1l, Nrep, Cope, Fabp7, Adra2b,
Cxcl12, Ppp1r3c, St3gal6, Cyp2c11, Arhgef19, Hsd17b10, Abcc6, Tsc22d1, Echs1, Rbp1, Clpx, Ndufb8, Araf, Morc3, Dpys, Slc10a1, Rnase4, Hao2, G0s2, Rarres2, Nr1h4, Slc7a9, Cpb2, Dnase1l3, Abcb6,
Rpl10a, Rpl12, Ddc, Mtarc1, Mrpl15, Acadm, Uox, Psmb3, SULT1C1, Ca3, Col6a1, Pts, Cyp2a2, Ankrd13c, Serpina3m, Mpc1, Kmt2b, Mtch2, Otc, Acsl4, Ppa1, Pccb, Cisd1, Sdhb, Atp5po,
Ahcy, Gckr, Spp2, Pbld1, Gstt3, Gtf2b, Acox1, Igfbp3, Mgst1, Dhrs1, Macrod1, Prodh1, Cyp3a23-3a1, Echdc2, Psma5, F10, Lhpp, Pmvk, Grhpr, Mif, Pklr, Shmt2, Hadh, Timm10, Gck,
Cmbl, Papss2, Ces1c, Hacl1, Ces1e, Sar1b, Fcna, Col18a1, Gsta3, Cyp1a2, Alas2, Gchfr, RGD1565889, Polg2, Amfr, Prodh2, Gls2, Cdo1, Gbe1, Rpl39, HSD3B, Reln, Snrnp25, Gnmt, Fasn,
Yrdc, Sparc, Acly, Kynu, Ang, Azgp1, Cela1, Dpyd, Slc16a1, Ndufb5, Atp13a1, Cyb5a, Ndufv2, Glyatl2, Cbs, Phb2, Ugp2, Acsl1, Map2k5, Nsdhl, Avpr1a, Msmo1, Nnt, Tmem14c, Rida,
Pemt, Fetub, Sc5d, Ece1, Khk, Slc6a18, Rpl32, Lamtor2, RGD1564906, Aadat, Pah, Dgat2, Mgat4b, Pon1, Eif3h, Ftcd, Cd14, Stac3, Mat1a, Egfr, Cdc50a, Ethe1, Lipc, Fads2

Gene list: N-Nitrosodimethylamine-10 mg/kg in Saline-Rat-Liver-1d
